Organism: Homo sapiens
Source: Harmonizome dataset LINCS L1000 CMAP Signatures of Differentially Expressed Genes for Small Molecules
Set type: small molecule perturbation
Association: gene-small molecule associations by differential expression of gene following small molecule perturbation
Measurement: gene expression by L1000 assay

Increased expression (63):
1060P11.3, ABCF1, ADM, ALDH1A2, ANPEP, APOA1, ATF3, BEX4, CASP1, CCN1, CD44, CDC42EP3, CDK2, DKK3, DUSP5, EGR1, EGR2, EIF1, FOS, FOSB, FOSL1, FTH1, GADD45A, GADD45B, GMPR,
GNPTAB, IGFBP2, ITGA4, JUN, KLF6, LPAR6, MAFF, MCL1, MEIS2, NDRG1, NEFH, NR4A1, NR4A2, NR4A3, NT5E, P3H2, PELI1, PIK3CA, PPP1R15A, PSMB9, PYCARD, RCBTB2, RGS2, RND3, RRAS2,
RTN2, SCGB1D2, SCUBE2, SFRP1, SGK1, SLC2A3, SOX17, TRD, TRDV3, TRIB1, VTCN1, ZFP36, ZFP36L1

Decreased expression (26):
- TFPI (tissue factor pathway inhibitor)
- AGT (angiotensinogen)
- COL5A1 (collagen type V alpha 1 chain)
- MGP (matrix Gla protein)
- LTF (lactotransferrin)
- TAF15 (TATA-box binding protein associated factor 15)
- FABP5 (fatty acid binding protein 5)
- TRAK2 (trafficking kinesin protein 2)
- BMI1 (BMI1 proto-oncogene, polycomb ring finger)
- RCN2 (reticulocalbin 2)
- DDX3Y (DEAD-box helicase 3 Y-linked)
- SET (SET nuclear proto-oncogene)
- SLC39A8 (solute carrier family 39 member 8)
- DIO2 (iodothyronine deiodinase 2)
- LPL (lipoprotein lipase)
- PRDX1 (peroxiredoxin 1)
- CXCL14 (C-X-C motif chemokine ligand 14)
- ANP32A (acidic nuclear phosphoprotein 32 family member A)
- PLAGL1 (PLAG1 like zinc finger 1)
- S100P (S100 calcium binding protein P)
- SLC7A11 (solute carrier family 7 member 11)
- FOLR1 (folate receptor alpha)
- IL6ST (interleukin 6 cytokine family signal transducer)
- AK1 (adenylate kinase 1)
- ARL6IP5 (ARF like GTPase 6 interacting protein 5)
- SCAMP1 (secretory carrier membrane protein 1)

Gene set: BRD-K06426971_-666_MCF7_6.0_h_10.0_um
